Organism: Homo sapiens
Source: Enrichr library RummaGEO DrugPerturbations 2025
Set type: genes differentially expressed after treatment with a drug or compound
Resource: https://rummageo.com/

Up-regulated or higher (813):
PDCD1LG2, MOB3C, A2M, IGFBP5, DYNC1H1, TRIM69, ST6GALNAC5, TEX19, CAVIN2, CIITA, PNPT1, MID1IP1, IFIT2, C1S, PSMB3, CALCOCO2, PLEKHA2, KCNT2, ERAP2, COQ8B, C1R, PMAIP1, UHMK1, ADAMTS6, CDKN2A,
ZNFX1, HAO1, SAMHD1, DPYD, ASAP3, TNXB, EXOC1L, TBCC, BTN3A3, HLA-B, SOCS3, BCL6, HELZ2, ERP27, MAX, FBXO6, CHSY1, TRIM62, N4BP1, MAP1S, SUSD6, RNF19B, TRIM6-TRIM34, SNX25, TRANK1,
OGFR, PHYHIP, NEK8, NRP1, IL15, NRG2, KCNMA1, CABLES2, STX17, NOL6, ZNF619, TMCO4, KCNIP4, RNF144B, SYNJ2, VWA3B, EPSTI1, XIRP2, KIAA0040, SCN2A, XPC, CD160, FRAS1, EPOP, WDFY1,
HAS2, KAT6B, ARF3, RGS8, OAF, FKBP15, HEXD, HLA-DRB3, BCL2L2, RGS22, MYCBP2, SPZ1, C3orf62, PGF, SPSB1, SLC9A8, OAS2, HLA-DMB, HERC5, SP140L, SHOX2, PFKP, ATP10A, ASPHD2, WASHC4,
SERPING1, IRF1, CXCL11, AGPAT3, EMC9, GLIPR2, C11orf24, LIN7B, NAPSA, CBFA2T3, IFIH1, DHX37, TBX3, GOLM1, SHROOM3, FAR2, WARS1, AGXT, F12, GCNT4, DLX4, PHC3, FAM111A, THEMIS2, KIF26A,
CHURC1-FNTB, BCL2L13, PSEN2, LAMA1, CD5L, TRERF1, CYP1B1, ZBTB39, NAT8, AMER1, TCAF2, CFHR5, PATL1, DHX58, FBXW10B, LARS2, RTP4, AQP3, YEATS2, RCN1, PMP22, UPB1, NUP214, GMPR, CTSS,
ELOF1, C1QTNF6, NTRK1, KIF13B, TSPAN15, COL14A1, SH2B3, CHST2, SMIM29, EP300, RNF149, SLC50A1, FFAR1, HLA-E, NANS, GLDN, ASS1, GBP1, NRN1, ISY1-RAB43, AMOT, TNFRSF12A, CIAO1, CBR3, ITPR1,
CIMIP5, IRF8, C17orf67, DPYS, LMO4, IL10RB, IL7, ARMCX2, ZMYND15, NAMPT, OPTN, FCGR2A, SPATA2, MDGA1, TMEM229B, NUBP2, NLRC5, TLDC2, GPR174, CALHM5, GNL1, WASHC1, CADPS2, ITPKC, FKRP,
SAMD9L, IFI16, FCMR, KAT2A, ISG15, SLFN5, SETD5, PSMB8, SSTR2, ACOT2, IFIT3, ACTA2, SLC8A1, PIR, ARL14EPL, PCDH15, PSMB10, DUSP10, NOP2, IFITM3, OTUD4, CRYBG1, CD5, BAG3, BTN3A2,
MAOB, PARP4, SERTAD1, EPB41L4A, BAZ2A, VGF, ALPK1, PPP1R37, DIO2, SLC12A7, BRINP3, GUK1, ARPC4-TTLL3, SYT4, LDB2, RBCK1, STX1B, NEDD9, SRARP, KALRN, WNT5A, HNF4G, RXRG, SPECC1L, PRLHR,
APOL6, SLC2A12, PIK3AP1, BCO1, TMEM143, RIT2, ST6GAL1, ZNF250, ZSCAN25, PRRC2C, TMEM63A, SLC24A4, EHD4, LIMD1, DTX3L, ID1, TMEM270, RND3, AKAP6, ADCY7, COL2A1, PSMG4, CYLD, ZNF747, PSMB9,
CLIC2, PSTPIP2, CSAG3, MOCOS, USP42, SP100, MEGF11, DNPEP, FN1, CES4A, STAP2, AGPAT4, FRG2, UBE2L6, IL12RB1, PXMP2, LZTS1, IFI30, ITK, VWA7, APOL2, MAPK10, ABCB1, EPG5, SP5,
COL4A1, PRKCD, BATF2, CSF1, BLVRA, CNDP2, ATP8B4, HES7, MS4A7, GRIPAP1, IL15RA, GBP4, PLSCR1, TDRD7, RBM47, GPM6B, LRRK1, DNLZ, STXBP5, SYTL3, NTNG2, TMEM179B, TESC, ZDHHC14, BTN2A2,
SHISA5, RAB20, ESR2, USP15, STAT3, KIAA0319L, GIMAP2, SCYL3, TAC4, TRIM26, RIPK1, TPTEP2-CSNK1E, MTUS1, U2AF1, TMEM35B, NPPC, SMURF1, GLRX, STX4, ARHGEF28, IFITM2, APOL4, TBC1D9, NMI, CCL25,
PSMA7, SLC15A3, ANO2, DDO, DPF1, HTR1E, N4BP2L1, GUCA1ANB-GUCA1A, RIMBP2, ATP10D, IL23A, CYSLTR2, MYH15, STUM, IFI6, WDR73, SLC12A3, PATL2, SNTG1, ARSJ, TRIM22, TANC2, FOSL2, STAT2, XIAP,
C6orf62, CASP1, STX16, LRATD1, SCML4, TVP23A, TXLNA, CARD16, WDR49, AFF1, LAMP3, CHMP5, PLXNC1, PCGF5, TCIM, TRIM54, SRPX, NICN1, PRR19, FBXO39, MT2A, IFI27L2, CASP8, CASP4, CXCL10,
PRKCG, TLR3, PABIR3, IFI44L, PARP14, TNNC1, SPATS2L, ACSS1, SQOR, DIPK1A, NOP9, ADGRE1, FASN, SEC14L2, GALT, FAT1, SERTAD3, LRRC37B, NHS, INAFM1, CR1L, MYD88, APOL1, HELB, CSRNP1,
RET, IFIT1B, ATXN7, IFNAR2, PLAGL1, GBP6, MFSD12, LYPD5, SMCHD1, XRN1, IGFBP4, FOXI3, ARHGAP15, ZNF783, MOV10, TMSB10, DRAM1, NMNAT2, AK2, LRRC17, EIF4E3, CDK18, TRIM56, FZD5, HLA-C,
IFIT5, RASGRP3, TAPBPL, TAPBP, SLC6A4, GRK5, FLRT3, ZSCAN29, MLKL, PLAAT3, MAGEB2, NUB1, FNDC5, CMPK2, TMEM219, ITGA6, CHD6, GBP2, PNKD, MVP, HUWE1, IRF2, PRRG4, THSD7A, PDGFRL,
PTN, ELMO3, STAT1, SLIT2, LRRD1, SHFL, PSMA3, SFRP1, MKNK1, PRICKLE1, ADRA2A, IL18BP, HOOK2, CTNNBL1, CLVS1, HLA-DOB, ASCC3, HLA-F, PDXK, DOCK10, LY6E, SEC14L3, ECM2, IL12A, CDK12,
GON4L, CCDC194, C4A, IGFLR1, HMCN2, TRIM5, EDEM1, UBA6, CYB561, APOBEC3G, DGKQ, SH2D3C, SMTNL1, DYSF, BST2, EIF2AK2, SHROOM1, RSPO1, MT1M, GAMT, RNF114, CSAG2, RIPOR2, PSMB2, B2M,
PLXNA2, MX2, SCNN1A, SPTA1, XRCC3, HERC6, MAT1A, CASP7, RUFY4, TRIM7, CD47, CDKL5, NUCB1, PLD2, ALPK2, CXorf38, ACVR1, ANO4, MTHFD1L, ITPKB, SH3BP1, SLITRK3, DENND5A, ANGPTL1, NIBAN1,
OSMR, TRIM21, TMEM51, TRIM14, MYT1, CSNK1G1, PSME1, MAFF, TRIM44, UGT3A2, NCOA7, SLC25A45, PLAAT4, CEACAM1, TNS1, TNFRSF10B, SPATA1, JAK2, ISG20, RTBDN, SLC30A7, CFI, MUC1, CCDC142, LRCH2,
VCAM1, MX1, S1PR3, PI4K2B, UPK2, KLHDC7B, TRAFD1, ABHD2, ANXA2R, HLA-A, IFI27, ACVR1C, HLA-DPA1, ACSL5, SIX1, BATF3, SLC9A2, APOBEC3F, CNNM1, TENM4, HPCA, INPP1, ADAR, GDF10, WHR1,
THSD7B, C14orf180, HLA-DRA, GBX2, FKBP11, IFIT1, CTSO, ADGRG7, NAV2, NES, PSME2, EYA4, CXCL16, TMEM62, DGLUCY, CROCC, DDX60, AKAP13, ASPRV1, PSMA5, TUFT1, ERICH3, RNF13, GKN1, RSAD2,
PSMA6, RNF213, CYP2J2, ASAP1, SPEGNB, FMR1, HAPLN3, TENT5C, DOCK9, TMEM140, DDR1, STEAP3, BTN3A1, CX3CL1, MYH7, NOP56, SCO1, ANXA10, USF1, CREBRF, SMARCD3, TNFRSF1A, MXRA5, FYCO1, DHX33,
ETV6, ZP3, RNF121, CD274, GREM2, PML, CCKAR, IRF9, APOL3, GANC, PRPH2, TNFRSF14, RNF216, MBD5, OAS1, LRRTM2, USP25, LHX1, RGS16, SLC37A1, SAMD9, PDIA6, PRR33, GSTK1, NPTX2,
SLC7A2, DDX60L, S100A11, RNF31, PCDH17, QRICH2, CMTR1, CD33, PLCH1, CD40, CCSAP, ITPKA, ABCC6, CXCL9, TMEM186, THSD4, WHAMM, PPM1K, USP18, ITGA4, LPP, IL32, C4orf33, SPACDR, TRIM25,
SLC28A3, PARP9, ZNF608, BBX, PRKCQ, PLEKHA4, ASNS, SPTLC2, RUBCN, SETX, CETP, CDADC1, ZC3HAV1, LGALS3BP, FCGBP, HES4, ODF2L, NOD1, IL22RA1, HYAL3, GNB4, CCL5, ZMAT4, ADORA1, PGGHG,
OAS3, CAPN5, ATF3, IFI35, TMEM200A, ZFYVE26, JAG1, FRMD6, PLEKHG4B, XIRP1, TRIM38, PCLO, TERT, UNC93B1, NUTM2B, CYP4V2, RIGI, LONRF1, GADD45B, PLCB1, TENT5A, HNRNPC, FAT4, ARTN, BIRC3,
TOR3A, XAF1, CXCL13, LIMA1, L3MBTL4, C2CD2, ANKRD33B, NDUFA9, SEMA4D, CERS1, HEG1, CFH, TGM2, LAYN, HLA-DRB1, ANKFY1, IFI44, SH2B2, DEXI, OASL, PARP12, ATL1, CFB, STON2, SOX5,
CA12, MITD1, STK24, EFHC2, ERVK3-1, ENKUR, MORC1, JADE2, ZBTB42, EBF3, PANO1, P2RY6, NECTIN2, ETS2, ICAM1, SIDT1, LAP3, ZCCHC2, DYNC1I1, KIAA0513, IL12RB2, AFAP1L1, ASB16, PRDM8, RABEPK,
CREM, TMX4, MCM3AP, ERAP1, LCP2, BCAS3, CASZ1, RAB27A, RGCC, AGRN, TMEM158, CARS1, UBA7

Down-regulated or lower (906):
ABAT, ABCA1, ABCC4, ABCD2, ABLIM1, ABTB3, ACADSB, ACBD7, ACO1, ACTR3B, ACVR2B, ADAM12, ADAM23, ADARB1, ADCYAP1R1, ADGRA3, ADGRL2, ADI1, AGAP1, AGO2, AGPAT5, AIF1L, AKT3, ALCAM, ALDH5A1,
ALDH6A1, ALG10B, ALG14, ALG9, AMIGO1, AMMECR1, AMPD3, AMZ2, ANAPC16, ANKRD18A, ANKRD44, ANKRD6, ANP32E, APBB2, APLF, APOOL, APPL2, AQP10, AQP4, ARB2A, ARG2, ARHGAP20, ARHGAP24, ARHGAP29, ARHGEF26,
ARID2, ARL10, ARL4C, ARPP19, ARRDC4, ARSK, AS3MT, ASAH1, ASB1, ASH1L, ASXL3, ATG12, ATL3, ATP11B, ATP5IF1, ATP6V1E2, ATPSCKMT, ATRNL1, B3GLCT, BABAM2, BAG1, BBS9, BCKDHB, BCL2, BICD1,
BLOC1S6, BMP2, BMPR1B, BORCS5, BTBD3, BTBD7, BUB1B-PAK6, C18orf54, C1orf198, C1orf21, C1orf50, C5, C6orf120, CABYR, CALM2, CALU, CAMKMT, CAPN2, CAPN6, CASD1, CAVIN4, CBLN2, CBLN4, CBX5, CBX8,
CC2D2A, CCDC112, CCDC121, CCDC126, CCDC127, CCDC146, CCDC169, CCDC3, CCDC80, CCNB1IP1, CCNB2, CCNG1, CCNG2, CCNY, CD200, CD24, CD59, CDC42EP3, CDC50A, CDK19, CDK5RAP2, CDKL2, CDO1, CEBPZOS, CELF6,
CENPA, CENPF, CEP192, CEP20, CEP41, CEP70, CEP97, CERK, CERT1, CFAP161, CFH, CGNL1, CHEK2, CHML, CHRDL1, CHRM3, CHST9, CKAP2L, CLASP1, CLCC1, CLCN4, CLN8, CLSTN2, CLUL1, CLXN,
CMTM4, CNIH1, CNKSR2, CNKSR3, CNTN1, CNTN5, COG6, COL1A2, COLEC12, COMMD3-BMI1, CORIN, COX11, COX20, CPE, CREB3L2, CREG1, CRTAC1, CRYM, CRYZL1, CSGALNACT2, CTSH, CUL3, CXADR, CXXC4, CYB5D1,
CYP1A2, CYP7B1, CYRIA, CYTH3, DAPL1, DCBLD2, DCUN1D2, DCX, DDC, DDX3X, DDX46, DDX6, DEMA1, DENND6A, DEPDC7, DESI2, DGKI, DIP2B, DKK2, DLG1, DLX6, DOK6, DOP1B, DPP10, DPY19L1,
DPY19L3, DPY19L4, DSEL, DSTN, DTWD2, DYRK2, EDIL3, EDNRB, EEF1B2, EFHD1, EIF3F, EIF3L, EIF4B, ELAPOR2, ELAVL1, ELL2, ELMOD2, ENTPD4, ESRP1, ESYT2, EVI5, EXPH5, FAABTP, FAM110B, FAM114A2,
FAM117B, FAM149B1, FAM167A, FAM168B, FAM171A1, FAM171B, FAM20B, FAM217B, FAM8A1, FARP1, FAXC, FBXO25, FBXO28, FBXO3, FBXO4, FECH, FER, FGFBP3, FGGY, FITM2, FKBP14, FOXC1, FOXN3, FREM2, FRRS1L,
FRZB, FSD1L, FTH1, FUT9, FZD1, FZD4, FZD7, GABPA, GALC, GALNT11, GAP43, GCFC2, GCG, GCSH, GET1, GFOD1, GGTA1, GJD3, GLCCI1, GLCE, GLRB, GLYAT, GM2A, GMFB, GNAI1,
GNG10, GNG12, GNG2, GNG4, GNS, GOLIM4, GPAM, GPATCH11, GPATCH2L, GPC6, GPD1L, GPHRA, GPLD1, GPR137B, GPR27, GPRASP2, GPSM2, GREM1, GRK4, GRPR, GSDMA, GSK3B, GSTA4, GSTM3, GUCY1A2,
GUCY1B1, GUF1, GXYLT2, H2AZ2, H3-3B, H3-7, HAPSTR1, HAUS2, HDGFL3, HDHD2, HEATR5B, HEBP2, HHAT, HLF, HMGB3, HNRNPA0, HOMER2, HOOK1, HOOK3, HOXA5, HOXD8, HPCAL4, HS3ST2, HS6ST2, HSD17B12,
HSD17B4, HTATSF1, HYCC1, HYDIN, ICA1L, IGSF11, IKZF5, IL17RD, IL6R, INSM2, IRAK1BP1, IRF6, IRS2, ITGB1, ITGB1BP1, ITPRID2, JHY, KATNAL2, KBTBD6, KCMF1, KCNAB1, KCNB1, KCNG3, KCNH1, KCNMB4,
KCNQ3, KCTD7, KDELR3, KDM1B, KDM7A, KIAA0232, KIAA1143, KIAA1549, KIAA1586, KIAA1958, KIDINS220, KIF16B, KIF5B, KIT, KLF12, KLHDC2, KLHL14, KLHL15, KLHL24, KLHL27, KLHL36, KLHL7, KMT5B, KNL1, KRT7,
LAMC1, LAMP2, LAMP5, LARP1B, LCORL, LDLRAD3, LGALS3, LGALSL, LGR4, LHX9, LIMS1, LIN52, LMBR1, LMCD1, LMO7, LMTK2, LNPK, LNX1, LONRF2, LOX, LRRC4, LRRC8B, LRRN1, LRTM3, LSM5,
LYPLA1, LYRM7, LZTFL1, MACO1, MAGEE2, MAMLD1, MAN1A2, MAP3K20, MAP3K5, MAP3K9, MAP6, MAPKAP1, MARCHF3, MARCHF6, MATN2, MBL2, MBOAT2, MBTD1, MCEE, MCUR1, MED12, MED28, MEGF10, MEGF9, MEIOC,
MEMO1, MEX3B, MFAP3, MIB1, MIMS2, MINDY2, MLLT11, MMAB, MMGT1, MMP1, MMP12, MMP16, MMP28, MN1, MOB3B, MOGAT1, MPP3, MRAP2, MSANTD3-TMEFF1, MSI2, MTERF2, MTMR12, MTMR2, MTMR7, MTMR9,
MTR, MTURN, MYCL, MYEF2, MYO1D, MYO5A, MYO6, MYORG, MYT1L, MYZAP, MZT1, N4BP2, NAB1, NADK2, NALF1, NANOS1, NAP1L3, NAP1L5, NBEA, NBPF3, NCALD, NCAM1, NDRG2, NEFL, NEFM,
NEK2, NELL1, NFIA, NFIB, NFYA, NHLRC2, NIN, NIPA1, NIPAL4, NIPSNAP3B, NLN, NMU, NNT, NOTCH2NLB, NOVA1, NRAS, NRIP3, NRK, NSA2, NSG1, NSG2, NT5C1A, NTS, NUCKS1, NUP62CL,
ONECUT2, OSBPL8, OTUD1, OTUD3, OXR1, PABPC4, PAFAH1B1, PAIP2B, PALS2, PANK3, PARD6G, PBRM1, PBX1, PBX3, PCDHA10, PCDHA11, PCDHA4, PCDHB3, PCDHGA7, PCDHGB7, PCNX4, PCYOX1, PCYOX1L, PCYT1B, PDE4DIP,
PDE7A, PDE8A, PDGFD, PDK3, PDZD8, PELI1, PERP, PFKFB2, PGAP1, PGBD4, PGM2L1, PHF21B, PHF7, PHKB, PIAS2, PIGK, PIGM, PIP4P2, PITPNC1, PKNOX1, PLA2G12A, PLAC1, PLD5, PLEKHM3, PLPPR4,
PM20D2, PMEPA1, POLG2, POTEC, POU3F3, POU4F1, PPFIBP1, PPIP5K1, PPIP5K2, PPM1A, PPM1L, PPP1CB, PPP1R3B, PPP1R3C, PPP2R5E, PPTC7, PRCP, PREPL, PRKAA1, PRKAA2, PRKAR2A, PRKAR2B, PRKCA, PRKG1, PROC,
PROK2, PRPF18, PRR11, PRR16, PRRC1, PRSS35, PSD3, PTBP3, PTEN, PTGER3, PTP4A1, PTPN3, PUM2, PXMP4, QTMAN, RAB14, RAB30, RAB33B, RAB3B, RAB44, RAB4A, RABL3, RARS2, RASEF, RASGRP1,
RASSF2, RBAK-RBAKDN, RBM12, RBM24, RBMX, RCAN2, RCAN3, RECK, REEP1, REEP3, RFLNB, RFX3, RGS17, RGS5, RHOBTB3, RHOQ, RIMKLA, RLIG1, RMND5A, RNASEH1, RNF103, RNF125, RNF139, RNF141, RNFT1,
RORA, RPL23, RPL5, RPL6, RPL7, RPL9, RPRD1A, RPS20, RPS3A, RPS6KA5, RPS6KA6, RSAD1, RTN1, RUNDC3B, RWDD4, RYK, S1PR1, SACK1G, SATB1, SAXO6, SCAI, SCG5, SCN3B, SDC2, SEC11A,
SEC62, SEL1L3, SELENOP, SEMA5A, SENP7, SEPHS1, SEPTIN10, SEPTIN3, SERAC1, SERTAD4, SESTD1, SETD9, SFT2D3, SGK1, SGPP1, SH3D19, SHC3, SIK2, SIX2, SLC10A4, SLC12A6, SLC13A1, SLC23A1, SLC25A21, SLC25A3,
SLC25A36, SLC25A51, SLC26A2, SLC27A6, SLC35A5, SLC35B4, SLC35D3, SLC35F5, SLC36A4, SLC38A1, SLC38A2, SLC39A10, SLC47A1, SLC4A8, SLC8A3, SLC9A7, SLC9D1, SLCO1A2, SLITRK6, SMIM10L1, SNAP29, SNX30, SOCS4, SOCS5, SORBS2,
SORL1, SORT1, SOS2, SP4, SPAG9, SPAST, SPATA31H1, SPCS3, SPOCK1, SPOCK3, SPPL2A, SPRED1, SPRING1, SRGAP2C, SRSF8, SS18L1, ST3GAL6, ST6GAL2, ST8SIA2, ST8SIA3, STAM, STAU2, STMN2, STRBP, STRN,
STXBP4, SUMF1, SV2C, SWAP70, SYT14, SYT16, TAF9B, TARS3, TATDN3, TBC1D4, TBC1D7, TBL1XR1, TCEAL4, TCEAL5, TCP11L1, TDRD3, TDRKH, TENM3, TESMIN, TET3, TEX9, TFAP2B, TFRC, TGFBR1, THAP5,
TIAM1, TIAM2, TIMP2, TIMP3, TLCD4, TMEM117, TMEM14A, TMEM150C, TMEM168, TMEM17, TMEM170B, TMEM181, TMEM192, TMEM209, TMEM229A, TMEM35A, TMEM45A, TMEM65, TMEM71, TMOD2, TMPRSS4, TNKS, TOMM20, TOPORS, TOX4,
TP53INP1, TPD52, TPT1, TRAK2, TRIB1, TRIM2, TRIQK, TRPM7, TSPAN12, TSPAN13, TSPAN2, TSPAN6, TTC3, TTC33, TTC39C, TUB, TULP3, UBE2D4, UBE4B, UBL3, UBXN8, UFC1, UFSP2, UGGT2, UNC119B,
UNC13B, UPF3B, UQCC6, UQCRB, USP13, USP46, USP49, VASH2, VAT1L, VHL, VKORC1L1, VMA22, VSTM2A, WASF3, WDR17, WDR35, WIPF1, WSB2, WWP1, XKRX, XPR1, XYLT1, YIPF4, YPEL1, YPEL2,
ZBED11, ZBED5, ZBTB38, ZC3H12B, ZC3H13, ZC3H7A, ZCCHC14, ZDHHC21, ZFHX4, ZFP1, ZFP37, ZFP90, ZFTA, ZIC1, ZIC4, ZMAT3, ZMYM6, ZMYND11, ZNF10, ZNF106, ZNF138, ZNF140, ZNF185, ZNF214, ZNF225,
ZNF248, ZNF253, ZNF285, ZNF286A, ZNF300, ZNF318, ZNF354A, ZNF354C, ZNF365, ZNF417, ZNF440, ZNF470, ZNF473, ZNF491, ZNF507, ZNF510, ZNF519, ZNF555, ZNF556, ZNF559, ZNF566, ZNF568, ZNF570, ZNF577, ZNF583,
ZNF595, ZNF614, ZNF615, ZNF616, ZNF621, ZNF624, ZNF627, ZNF630, ZNF648, ZNF649, ZNF664, ZNF667, ZNF674, ZNF704, ZNF713, ZNF714, ZNF726, ZNF732, ZNF737, ZNF763, ZNF77, ZNF772, ZNF778, ZNF780A, ZNF791,
ZNF792, ZNF850, ZNG1A, ZNG1B, ZRANB3, ZSWIM7

Set: GSE155031 5 V 3 DEXTRAN HUMAN
Study: GSE155031
